# puromycin, EC50, 1 d 439530 human GSE6930 sample 3268

Organism: Homo sapiens
Source: Enrichr library Drug Perturbations from GEO
Set type: genes differentially expressed after treatment with a drug or compound
Resource: http://www.ncbi.nlm.nih.gov/geo/

Up-regulated or higher (251):
ACTL6A, ACTR10, ALDH9A1, ALG5, ANP32B, ARMCX6, ASNSD1, ATP5F1E, ATP5MJ, ATP5PD, ATXN10, BCAS2, BZW2, CACYBP, CALM2, CAV1, CCDC59, CCDC90B, CCT5, CCT6A, CDC23, CDC42SE1, CDIPT, CDK1, CDV3,
CEBPZ, CHSY1, CIRBP, CISD1, CKAP2, CKS1B, CKS2, CNBP, COPB1, COPS3, COX6C, COX7A2, COX7C, CRA, CRYZ, CSDE1, CYCS, DAP3, DAPK1, DBF4, DDX46, DDX47, DEK, DKFZP564C152, DNAJA1,
DNAJC24, DROSHA, DYNC1LI1, DYNLL1, DYNLT3, EIF3M, EIF4A2, EIF5, ELOC, EMC7, ENY2, ESF1, EXOSC9, FAT1, FNTA, FRG1, FTH1P5, GABARAPL3, GCSH, GGCT, GINS1, GNG5, GNL2, GNPAT, GPATCH11,
GRP, GTF3A, H2BC12, HDLBP, HIF1A, HMGN1, HMGN2, HNRNPA1, HNRNPA2B1, HNRNPL, HOOK1, HPF1, HSP90AA1, HSPA1A, HSPA8, HSPE1, HSPH1, ICE1, IFT52, IMMT, ITGAE, ITGB3BP, KDSR, KHDC4, KTN1,
LAP3, LAPTM4A, LBH, LRRC47, LSM1, LSM3, LUC7L3, MAFB, MAPK6, METTL9, MIB1, MKNK2, MORF4L1, MORF4L2, MPHOSPH6, MRPL9, MRPS31, MTHFD2, MYO10, NAA50, NBPF14, NCAPG, NDC80, NDUFA1, NDUFA8,
NDUFB1, NDUFB6, NELL2, NOL11, NOP53, NPM1, NUCB2, NUCKS1, NUCLEOLIN, NUSAP1, OFD1, PACSIN2, PANK2, PARK7, PITPNB, PLOD2, PNRC2, POLD3, POMP, PPT1, PSMA4, PSMA6, PSMA7, PSMB4, PSMC1,
PSMD14, PTRH2, PTTG1, RAB5IF, RAB6C, RAD51AP1, RAE1, RALA, RAN, RBBP6, RBBP7, RBM15, RBM22, REPIN1, RFC4, RLIG1, ROBO1, RPAP3, RPL14, RPL21, RPL23, RPL23A, RPL24, RPL27, RPL32,
RPL36, RPL36A, RPL36AL, RPL37, RPL38, RPL39, RPL41, RPL5, RPL6, RPL7A, RPLP0, RPS20, RPS24, RPS25, RPS27, RPS28, RPS29, RPS4X, RPSA, RWDD1, SACM1L, SARAF, SEC62, SEM1, SGK1,
SHLD2, SLC25A24, SLC35F2, SMARCE1, SNRPD3, SNRPE, SNRPG, SOD1, SP3, SRP19, SSB, STEAP1, SUB1, SULT1C4, TACC3, TCEA1, TCEAL9, TCP1, THOC1, THOC7, TM9SF2, TMEM106C, TMEM126B, TMEM59, TNPO1,
TRIT1, TRMT112, TSG101, TSNAX, TSPAN13, TUBA1C, TWIST1, TXNL1, UAP1, UBE2V2, UFM1, UPF3B, UTP11, VAPA, VBP1, VOPP1, WDR82, WWOX, YPEL5, YRDC, YWHAB, YWHAQ, ZC3H4, ZNF146, ZNF638,
ZWINT

Down-regulated or lower (349):
S100A11, RPL8, RPL10A, GANAB, DRG1, RPL11, PCBP1, CNN3, JTB, ATP6V1F, TIMP1, TMX2, EIF5A, ARHGDIB, NDUFA13, IDI1, RPL18A, NDUFS2, NKX2-2, DLST, PPA1, FASN, TPI1, SNRPA, ESYT1,
TPX2, CSRP1, PLK1, PABPN1, CLTC, EIF2S2, SLC38A2, COX6A1, GABARAP, PRKCSH, RPL30, ARF3, RPS3, EIF3L, VIM, PSMD8, XRCC5, AP2S1, PABPC4, TOMM22, VDAC1, GLO1, PCLAF, GPX4, H3-3A,
NME4, HAX1, MMP1, CLIC1, MRPL34, CSTB, HNRNPC, TUBB4B, RRS1, YARS1, CCT4, PABPC1, NPTN, TOMM40, PKD1P1, CERS2, RPL28, ENO1, VCL, UBE2M, B2M, ERP29, SNRPB, COX8A, ALDOA,
GOLM1, UBE2S, AKR1B1, SH2B3, DBI, EIF3B, MIF, NPY1R, MAN2A1, SELENOT, HDAC1, NAT10, NEDD8, EIF2S3, EEF2, SRPRA, EEF1G, PHGDH, PIEZO1, DYNLT1, ASNS, GPI, UCK2, PUM3, CARM1,
RPS12, LDHA, HYOU1, COX6B1, PDIA3, EIF3K, BAG6, AARS1, SLC5A6, CFL1, CUTA, TNKS2, TPM1, ACTG1, RNPS1, UBA52, ATP1A1, GSTP1, COPE, ECM1, CDK4, EMG1, PUF60, SARS1, POLR2F,
PTBP1, GNL3L, RPL3, CAPRIN1, OXA1L, PRMT5, PFN1, TRIM28, ATP5F1B, SF3A3, MCM7, DDX21, PPIB, FKBP1A, CTPS1, MT2A, HMGA1, DDAH1, SERPINH1, UBE2Q1, IGFBP2, DHCR24, MRPL17, TKT, GMPS,
PSMD7, NHP2, PPP1R14B, TIMM23, RBMX, KDM1A, EMP3, EIF1, MSN, PSAT1, MTCH2, CD99, CAPNS1, TFPI2, UXT, PKM, SCD, PFN2, PRPF19, NONO, TTLL12, POLR2L, BANF1, DUSP6, MLF2,
AP2M1, PPP1CA, TIMM10, RPS13, MYC, LOC399491, SSR4, BCAP31, TOMM20, SRSF1, ILF2, SH3BGRL3, TPM4, FUS, QARS, HEATR1, HSPD1, PPIF, POLR3K, FSCN1, ATF4, NSA2, FBN2, GNB1, FKBP4,
TUBB, HGS, CSNK2B, HDGF, UCP2, HIRA, RPL35, TAGLN2, SH3GL1, PAPSS1, RUVBL2, SLC25A3, TAF6, SLC7A5, NDEL1, YWHAE, SERPINE2, GLA, FTL, IER2, NDUFB4, APLP2, TGIF1, PLVAP, ATP6V0C,
EIF3I, CCN2, PEDS1-UBE2V1, MARCKSL1, PA2G4, IARS1, DNMT1, GSTO1, HK1, CRLF1, MSMO1, COL4A2, COL1A2, ARID1A, HSP90AB1, SNRPD2, MAZ, CD320, TIMM8B, DHX15, TIMM13, MAGED1, EIF3C, GAPDH, APEX1,
DBN1, LIN28A, LOXL1, ATP6V1B2, HINT1, SLC7A11, PKP1, RCC1, MRPL15, MYL6B, TAGLN, MEST, VDAC2, SLC25A6, CCT2, HNRNPK, LSM7, IMP3, AHCY, TRAPPC2L, RPF1, ACTR3, RUVBL1, RPS3A, EIF4EBP1,
ARPC2, NCKAP1, GDI2, PABPC3, IFITM3, C19orf53, RARS1, UBA1, CORO1C, UQCRC1, RPL27A, TXNDC5, ARPC5, HMGA2, RPL29, PRMT1, MT1X, RPS5, GINS4, PDHA1, TMEM109, DDX39A, PCDHGA1, PGD, IDH1,
KRT18, SNRNP40, PHB2, EIF4A1, CYC1, SEC61B, TUFM, DDB1, MGST3, DDX39B, CITED2, CS, CXADR, ITGB2, NDUFA9, APIP, HNRNPR, RPS16, CBS, NPIPA1, WDR77, SRM, STOML2, FLNA, ID1,
SALL2, P4HB, TUBB3, FHOD1, SF3B4, TUBG1, ILK, RBM14, APH1A, SLC20A1, RPS23, ARF1, CCDC86, PSMC3, IER3, FADS1, OLFML3, ZYX, CAPN2, GSTM1, BSG, ADAR, FDFT1, CHST6

Study: GSE6930
